# CPC009 MCF7 24H-BRD-K14027855-10.0

Organism: Homo sapiens
Source: Enrichr library LINCS L1000 Chem Pert
Set type: genes differentially expressed after treatment with a drug or compound
Resource: https://clue.io/

Up-regulated or higher (88):
- ABCA1 (ATP binding cassette subfamily A member 1)
- ABHD2 (abhydrolase domain containing 2, acylglycerol lipase)
- ACTL7A (actin like 7A)
- ADARB1 (adenosine deaminase RNA specific B1)
- ADCYAP1 (adenylate cyclase activating polypeptide 1)
- ADH5 (alcohol dehydrogenase 5 (class III), chi polypeptide)
- ADIPOR1 (adiponectin receptor 1)
- AKR1C3 (aldo-keto reductase family 1 member C3)
- ALDOB (aldolase, fructose-bisphosphate B)
- ANGEL2 (angel homolog 2)
- ANK1 (ankyrin 1)
- ANKRD12 (ankyrin repeat domain 12)
- AOX1 (aldehyde oxidase 1)
- APEH (acylaminoacyl-peptide hydrolase)
- APOE (apolipoprotein E)
- ARHGAP25 (Rho GTPase activating protein 25)
- ASRGL1 (asparaginase and isoaspartyl peptidase 1)
- ATP2A2 (ATPase sarcoplasmic/endoplasmic reticulum Ca2+ transporting 2)
- ATP6V0C (ATPase H+ transporting V0 subunit c)
- BAG4 (BAG cochaperone 4)
- BHLHE40 (basic helix-loop-helix family member e40)
- BIRC3 (baculoviral IAP repeat containing 3)
- BLOC1S1 (biogenesis of lysosomal organelles complex 1 subunit 1)
- BNC2 (basonuclin zinc finger protein 2)
- CALM1 (calmodulin 1)
- CARD10 (caspase recruitment domain family member 10)
- CASKIN2 (CASK interacting protein 2)
- CASP1 (caspase 1)
- CCDC106 (coiled-coil domain containing 106)
- CD40 (CD40 molecule)
- CD81 (CD81 molecule)
- CDHR1 (cadherin related family member 1)
- CFH (complement factor H)
- CHN2 (chimerin 2)
- CLCNKB (chloride voltage-gated channel Kb)
- CLN3 (CLN3 lysosomal/endosomal transmembrane protein, battenin)
- COG2 (component of oligomeric golgi complex 2)
- CRB1 (crumbs cell polarity complex component 1)
- CTRB2 (chymotrypsinogen B2)
- DBH (dopamine beta-hydroxylase)
- DDX31 (DEAD-box helicase 31)
- DNAH6 (dynein axonemal heavy chain 6)
- DTL (denticleless E3 ubiquitin protein ligase adapter)
- DUSP2 (dual specificity phosphatase 2)
- DYNC1LI2 (dynein cytoplasmic 1 light intermediate chain 2)
- EBP (EBP cholestenol delta-isomerase)
- EDA (ectodysplasin A)
- EP300 (EP300 lysine acetyltransferase)
- ERAP1 (endoplasmic reticulum aminopeptidase 1)
- ERGIC3 (ERGIC and golgi 3)
- ERLIN1 (ER lipid raft associated 1)
- ESR1 (estrogen receptor 1)
- FDFT1 (farnesyl-diphosphate farnesyltransferase 1)
- GNA11 (G protein subunit alpha 11)
- GRID2 (glutamate ionotropic receptor delta type subunit 2)
- HCK (HCK proto-oncogene, Src family tyrosine kinase)
- HESX1 (HESX homeobox 1)
- HHLA1 (HHLA1 neighbor of OC90)
- IL17RC (interleukin 17 receptor C)
- KCND3 (potassium voltage-gated channel subfamily D member 3)
- LOC100170939
- LOXL1 (lysyl oxidase like 1)
- MAP2K2 (mitogen-activated protein kinase kinase 2)
- MEIS3P1 (Meis homeobox 3 pseudogene 1)
- METTL4 (methyltransferase 4, N6-adenosine)
- MISP (mitotic spindle positioning)
- MTMR7 (myotubularin related protein 7)
- NBR1 (NBR1 autophagy cargo receptor)
- NCR3 (natural cytotoxicity triggering receptor 3)
- NOC2L (NOC2 like nucleolar associated transcriptional repressor)
- OR7C1 (olfactory receptor family 7 subfamily C member 1)
- PKP3 (plakophilin 3)
- PLK1 (polo like kinase 1)
- PPP1R17 (protein phosphatase 1 regulatory subunit 17)
- PPP2R5D (protein phosphatase 2 regulatory subunit B'delta)
- PROS1 (protein S)
- PTK2B (protein tyrosine kinase 2 beta)
- PTMA (prothymosin alpha)
- RNF34 (ring finger protein 34)
- RPAP1 (RNA polymerase II associated protein 1)
- SMC1A (structural maintenance of chromosomes 1A)
- SNCA (synuclein alpha)
- SPIDR (scaffold protein involved in DNA repair)
- SPR (sepiapterin reductase)
- SYNGR3 (synaptogyrin 3)
- TMEM258 (transmembrane protein 258)
- TTC23 (tetratricopeptide repeat domain 23)
- USP14 (ubiquitin specific peptidase 14)

Down-regulated or lower (42):
- ACTB (actin beta)
- ANXA11 (annexin A11)
- APLNR (apelin receptor)
- ARL6IP4 (ARF like GTPase 6 interacting protein 4)
- AUP1 (AUP1 lipid droplet regulating VLDL assembly factor)
- AURKA (aurora kinase A)
- BAD (BCL2 associated agonist of cell death)
- BCAR3 (BCAR3 adaptor protein, NSP family member)
- CDC16 (cell division cycle 16)
- CDK16 (cyclin dependent kinase 16)
- CEBPE (CCAAT enhancer binding protein epsilon)
- CES3 (carboxylesterase 3)
- CHD3 (chromodomain helicase DNA binding protein 3)
- CTSD (cathepsin D)
- DDX19A (DEAD-box helicase 19A)
- DNAH17 (dynein axonemal heavy chain 17)
- DRAP1 (DR1 associated protein 1)
- DYNLT3 (dynein light chain Tctex-type 3)
- FLNA (filamin A)
- FLT1 (fms related receptor tyrosine kinase 1)
- GABRG2 (gamma-aminobutyric acid type A receptor subunit gamma2)
- GNPDA1 (glucosamine-6-phosphate deaminase 1)
- IL6ST (interleukin 6 cytokine family signal transducer)
- IRF5 (interferon regulatory factor 5)
- ITIH3 (inter-alpha-trypsin inhibitor heavy chain 3)
- KBTBD11 (kelch repeat and BTB domain containing 11)
- MLLT11 (MLLT11 transcription factor 7 cofactor)
- NRG1 (neuregulin 1)
- NUS1P3 (NUS1 pseudogene 3)
- OGDH (oxoglutarate dehydrogenase)
- PAFAH1B3 (platelet activating factor acetylhydrolase 1b catalytic subunit 3)
- PARD3 (par-3 family cell polarity regulator)
- PFKL (phosphofructokinase, liver type)
- PRDM2 (PR/SET domain 2)
- RECK (reversion inducing cysteine rich protein with kazal motifs)
- STAT5B (signal transducer and activator of transcription 5B)
- WASHC3 (WASH complex subunit 3)
- XPNPEP1 (X-prolyl aminopeptidase 1)
- ZNF783 (zinc finger protein 783)
- ZNF79 (zinc finger protein 79)
- ZNHIT2 (zinc finger HIT-type containing 2)
- ZNHIT6 (zinc finger HIT-type containing 6)
